# BRD-K03496358

Organism: Homo sapiens
Source: Harmonizome dataset LINCS L1000 CMAP Chemical Perturbation Consensus Signatures
Set type: small molecule perturbation
Association: gene-small molecule associations by differential expression of gene following small molecule perturbation
Measurement: gene expression by L1000 assay

Increased expression (61):
CXADR TBXT SYNGR3 SSX3 ALOX12 UQCRH TARBP1 TNFRSF21 SHROOM2 ANOS1 OLIG2 BMP5 WNT5A SSX1 COL7A1 MAPKAPK5 MRPS16 TKTL1 RCL1 PDE3B TUBB1 GP5 CYSLTR2 NCAN OMG
SIK1 MT2A PTCH1 PEX19 SYNE2 GOT2 HK2 VDAC1 LINC00652 VGF KCNIP2 DNAJC24 CCT5 SPIB POP5 VIPR1 NEURL1 FOXF2 BCAS1 MAP3K19 GPC1 NOS2 EIF2B3 EDAR CCL7
CPS1 GLYR1 LGALS8 DPH5 ASAP2 FKBP11 FOXP3 IKBKE TMEM100 NLGN3 CNTN2

Decreased expression (73):
- ZDHHC6 (zDHHC palmitoyltransferase 6)
- KIT (KIT proto-oncogene, receptor tyrosine kinase)
- CISD1 (CDGSH iron sulfur domain 1)
- SLC5A12 (solute carrier family 5 member 12)
- P4HA2 (prolyl 4-hydroxylase subunit alpha 2)
- DHCR7 (7-dehydrocholesterol reductase)
- AHDC1 (AT-hook DNA binding motif containing 1)
- SLC22A6 (solute carrier family 22 member 6)
- KCNK5 (potassium two pore domain channel subfamily K member 5)
- FDPS (farnesyl diphosphate synthase)
- SLC13A1 (solute carrier family 13 member 1)
- MFAP5 (microfibril associated protein 5)
- GLB1 (galactosidase beta 1)
- ERG28 (ergosterol biosynthesis 28 homolog)
- PPP1R16B (protein phosphatase 1 regulatory subunit 16B)
- CYP17A1 (cytochrome P450 family 17 subfamily A member 1)
- ENPEP (glutamyl aminopeptidase)
- MSMO1 (methylsterol monooxygenase 1)
- XPNPEP2 (X-prolyl aminopeptidase 2)
- CRYBA2 (crystallin beta A2)
- INSR (insulin receptor)
- SFRP1 (secreted frizzled related protein 1)
- PDZK1 (PDZ domain containing 1)
- CDC42EP3 (CDC42 effector protein 3)
- CENPBD2P (CENPB DNA-binding domains containing 2, pseudogene)
- CUBN (cubilin)
- GSTA1 (glutathione S-transferase alpha 1)
- DHCR24 (24-dehydrocholesterol reductase)
- SLCO4C1 (solute carrier organic anion transporter family member 4C1)
- MC2R (melanocortin 2 receptor)
- CTBP2 (C-terminal binding protein 2)
- NSDHL (NAD(P) dependent 3-beta-hydroxysteroid dehydrogenase NSDHL)
- AP3S2 (adaptor related protein complex 3 subunit sigma 2)
- USP2 (ubiquitin specific peptidase 2)
- SLC12A1 (solute carrier family 12 member 1)
- IRX5 (iroquois homeobox 5)
- ZHX3 (zinc fingers and homeoboxes 3)
- ATP4A (ATPase H+/K+ transporting subunit alpha)
- CDC20 (cell division cycle 20)
- RAB11FIP5 (RAB11 family interacting protein 5)
- GMPS (guanosine monophosphate synthase)
- RNF24 (ring finger protein 24)
- ATXN7L3B (ataxin 7 like 3B)
- PTH1R (parathyroid hormone 1 receptor)
- TSPYL5 (TSPY like 5)
- TFEC (transcription factor EC)
- PLSCR1 (phospholipid scramblase 1)
- PGAM1 (phosphoglycerate mutase 1)
- CYP11B1 (cytochrome P450 family 11 subfamily B member 1)
- HAND2-AS1 (HAND2 antisense RNA 1)
- VANGL1 (VANGL planar cell polarity protein 1)
- ESRRG (estrogen related receptor gamma)
- DBH (dopamine beta-hydroxylase)
- GBE1 (1,4-alpha-glucan branching enzyme 1)
- CYP11A1 (cytochrome P450 family 11 subfamily A member 1)
- LOC202181
- CALHM2 (calcium homeostasis modulator family member 2)
- CCDC181 (coiled-coil domain containing 181)
- TBL1XR1 (TBL1X/Y related 1)
- MUC1 (mucin 1, cell surface associated)
- KHK (ketohexokinase)
- SSPN (sarcospan)
- USP53 (ubiquitin specific peptidase 53)
- MYO5A (myosin VA)
- HEPH (hephaestin)
- SLC22A8 (solute carrier family 22 member 8)
- NME7 (NME/NM23 family member 7)
- INSIG1 (insulin induced gene 1)
- LSS (lanosterol synthase)
- PDGFD (platelet derived growth factor D)
- MECP2 (methyl-CpG binding protein 2)
- CD244 (CD244 molecule)
- RAB8A (RAB8A, member RAS oncogene family)
